# SPNS2

Organism: Homo sapiens
Source: Harmonizome dataset LINCS L1000 CMAP CRISPR Knockout Consensus Signatures
Set type: gene perturbation
Association: gene-gene associations by differential expression of gene A following perturbation of gene B
Measurement: gene expression by L1000 assay

SPNS lysolipid transporter 2, sphingosine-1-phosphate (NCBI Entrez Gene Database, 124976)

Increased expression (250):
DNAJA3, CD40, CA2, MAMLD1, MRPS16, TNFSF10, CRYAB, CXCL12, CTNND1, CSF2RB, XIC, KRT7, MT2A, ARMCX2, ARMCX1, NES, SCGB2A2, PIK3CD, MT1H, IL15, MT1HL1, MYBPC1, RUNX3, CHI3L1, SRGN,
PEG10, JCHAIN, FABP4, C1orf54, CXCL13, PDZK1IP1, CALML5, BIRC3, BCL2A1, AZGP1, LTF, PLK2, MT1E, BBOX1, KLK5, NIBAN1, LGALS13, TFPI2, CCR7, PPP2R3A, CAV2, IER2, OXTR, NLRP2, KRT14,
RGS1, KCNJ16, SOX11, MT1X, CXCL5, GBP1, SELL, PDE4B, MT1G, PBX1, STK10, TNIK, GAS1, MYO1C, ANXA1, TM4SF4, GSPT2, RFTN1, KLHL41, DEPP1, DOK5, SAMSN1, NTS, MS4A3, PRG2,
HERC5, PITX3, EBI3, PPIF, PLEK, MT1F, MAGEA4, PPBP, CXCL9, SLPI, LY96, SLC4A4, CX3CL1, ADGRL4, CLGN, PTGER4, ITGA3, SLC43A3, DUSP5, KRT81, SUPV3L1, ABLIM1, MDFIC, AMIGO2, PAPSS2,
SCGB1D2, VCAM1, THBD, ROBO1, ANXA3, CAV1, FKBP11, TNNI1, OSTM1, ATF3, ADAT1, EDNRB, TNC, ITGB3, LAMP3, NFIB, RAB29, ENTPD1, GPM6B, CLC, TFAP2C, IFIT3, COG7, PPP1R3C, RCAN1,
PXDN, BMP2K, TCEAL2, LCP1, CRABP2, TFRC, MYH2, PIP4K2A, PLP1, HPGD, PTPRZ1, CITED2, KMO, GABRP, ADGRL2, GATM, TYRP1, RTN2, TARP, PADI2, CSRP3, SLAMF7, PON2, CRABP1, CXCL10,
IL7R, PLVAP, ANO10, MCTP1, RHOF, CEP15, MYOZ2, MYOT, SYNM, BEX3, CYP1B1, AK4, RBM34, AIM2, CYBRD1, CA3, FSCN1, CHI3L2, SLC2A5, BCAT1, MARCHF8, IL32, OLFML2A, LYPD1, MYBPC2,
CDH13, HTRA1, IL18R1, DIPK1A, VNN1, CD36, CLEC2D, CD48, SERPINB9, GSDME, RAB38, FOXE1, POPDC3, POSTN, ABCG2, TTN, SPART, ZEB1, TNNI2, ORC1, CAPG, PRPF4, SULT1C2, RGS20, NOC3L,
MLANA, MCAM, CYP27B1, BASP1, RAB33A, GRAMD1C, IFI44, KYNU, BICC1, DNAJC9, FGF2, DCHS1, TRAF1, SELE, WT1, PUF60, MYL2, PDLIM5, LOXL2, MPHOSPH8, STAT4, MEIS2, GRAMD2B, ENPEP, NR3C1,
SOX10, CD59, ADAMTS5, MYL1, XCL1, CD86, IFI16, LY75, CAND2, ICAM2, MAP3K7CL, ABCC4, CHRNA1, IL21R, QKI, CLIC2, ATOX1, GPC4, HBD, PDLIM4, HSPA13, IER5, CXCL6, NLGN1, KLK7

Decreased expression (249):
MAP7, GAPDH, RPS4Y1, CASP2, SELENOP, AGR2, GLUL, MYH11, SERPINF1, LGR5, TPSAB1, RAB25, CEACAM5, PCP4, USP7, KRT19, EPCAM, TPPP3, TFF3, ESRP1, RAMP1, AKR1C1, AEBP1, CD99, CHKB,
AKR1C2, EXPH5, FGFR3, PERP, F13A1, IGFBP5, STK39, TSPAN1, SYT1, AKR1C3, SDC2, PLA2G2A, KDM5D, NDRG1, PCOLCE, IFITM1, ENC1, FBLN1, MGP, MAFB, NUTF2, CEACAM6, CST3, ALDH3A2, SCD5,
ESRP2, ABHD2, APLP2, GPX2, CD9, NFAT5, SFRP4, NBPF10, HMGB3, CD14, TMPRSS2, AGAP1, MAOA, HOXC6, MFHAS1, PRKCZ, GOLIM4, CTSZ, SERINC5, GRK2, KRT18, PPP3CA, GNAS, TMPRSS4, RNASE1,
S100A2, NEAT1, COLEC12, ACSL5, LCN2, TOX3, ITPK1, HNRNPL, SERPINB6, FILIP1L, WFDC2, LEF1, STC1, RNF43, LEFTY1, BRD2, MECOM, CYP2B6, UFL1, ADAP1, WFDC1, ELN, COMP, VIL1, POLG2,
MEIS1, CEL, KRAS, ATP9A, ACTA2, FASN, LAMA2, SIRT3, FUCA1, PRDX2, RHOBTB3, MAF, MAZ, BIK, STT3A, PLTP, DDHD2, REPIN1, EHF, CEBPA, TSPAN8, TXNIP, HIRA, IGFBP6, NOX1,
CYFIP2, SPINK1, PTGIS, AMACR, SERPINA1, NFATC3, SLC26A2, CCR1, ZDHHC11, DSP, CHN2, CAMKK2, DDR2, KRT20, GSE1, TCF4, ATP1B3, ADCY1, PTCH1, SLC37A4, KIDINS220, IRS1, VSNL1, RAB40B, TLE5,
PLPP1, ITGA6, ERMP1, PTPRN2, CLDN3, ICA1, TRH, DPYSL3, CDS1, MXRA7, WSB2, TBL1XR1, HEBP2, EFNA1, MAP2K6, CCDC92, SNED1, CDK2AP1, SFN, DACH1, PNN, SFTPC, AMT, INPP5A, MAP3K5,
AP2A2, HDAC1, CHGB, APOD, SCGB1A1, WLS, KIF5B, PRELP, APOA2, CFTR, PIGZ, MARCKSL1, IKZF1, ISL1, MINDY1, ARHGEF40, TNXB, S100A10, BEX1, LAMP5, GSTT1, SIGIRR, EPHB2, KLF13, PRSS3,
HLA-DMB, FOXA2, TUBB3, CRLF1, PAPSS1, CHD4, TSPYL1, BGN, CDKN2A, LYN, HOPX, C4BPA, PHYH, KLF5, ACACA, RBL2, PPP4R3A, DLK1, PFKL, GRHL2, MXD4, BTBD3, ALDH1A1, COL16A1, PAXIP1,
LLGL2, CCL13, CD163, CES1, PCDH9, P2RX1, TLR2, MAN1A1, INHBA, FERMT1, PDP1, PCSK6, DDAH1, RGS17, UPK1B, C2, SYBU, COCH, IFT57, GALNT11, PDE9A, AREG, MLXIP, SLC27A2

Link: https://ncbi.nlm.nih.gov/gene/124976
